nordihydroguaiaretic acid-5583
Homo sapiens, Harmonizome dataset CMAP Signatures of Differentially Expressed Genes for Small Molecules

Set type: small molecule perturbation
Association: gene-small molecule associations by differential expression of gene following small molecule perturbation
Measurement: gene expression by microarray

Increased expression (98):
- ABCB9 (ATP binding cassette subfamily B member 9)
- ACVR1B (activin A receptor type 1B)
- ADAM12 (ADAM metallopeptidase domain 12)
- ADAM22 (ADAM metallopeptidase domain 22)
- ADRA1B (adrenoceptor alpha 1B)
- AKR1B1 (aldo-keto reductase family 1 member B)
- AMPD3 (adenosine monophosphate deaminase 3)
- APBA3 (amyloid beta precursor protein binding family A member 3)
- APC (APC regulator of Wnt signaling pathway)
- ATP10B (ATPase phospholipid transporting 10B (putative))
- ATP2A1 (ATPase sarcoplasmic/endoplasmic reticulum Ca2+ transporting 1)
- ATXN7L1 (ataxin 7 like 1)
- BMP2 (bone morphogenetic protein 2)
- C8A (complement C8 alpha chain)
- CAMK2B (calcium/calmodulin dependent protein kinase II beta)
- CAPN15 (calpain 15)
- CASP2 (caspase 2)
- CDC14A (cell division cycle 14A)
- CFAP410 (cilia and flagella associated protein 410)
- CFAP70 (cilia and flagella associated protein 70)
- CNN1 (calponin 1)
- COL1A1 (collagen type I alpha 1 chain)
- CRTC1 (CREB regulated transcription coactivator 1)
- CSF1R (colony stimulating factor 1 receptor)
- CYP2C9 (cytochrome P450 family 2 subfamily C member 9)
- CYP4F12 (cytochrome P450 family 4 subfamily F member 12)
- DCBLD2 (discoidin, CUB and LCCL domain containing 2)
- DGCR8 (DGCR8 microprocessor complex subunit)
- DMXL2 (Dmx like 2)
- DNM3 (dynamin 3)
- DPF1 (double PHD fingers 1)
- DSCC1 (DNA replication and sister chromatid cohesion 1)
- EFNB3 (ephrin B3)
- EN1 (engrailed homeobox 1)
- FGF18 (fibroblast growth factor 18)
- FPR1 (formyl peptide receptor 1)
- FSCN1 (fascin actin-bundling protein 1)
- GABBR1 (gamma-aminobutyric acid type B receptor subunit 1)
- GLYR1 (glyoxylate reductase 1 homolog)
- GNG13 (G protein subunit gamma 13)
- GPR37 (G protein-coupled receptor 37)
- GSK3A (glycogen synthase kinase 3 alpha)
- H4C3 (H4 clustered histone 3)
- HCN2 (hyperpolarization activated cyclic nucleotide gated potassium and sodium channel 2)
- HOXA1 (homeobox A1)
- HOXB7 (homeobox B7)
- IFI6 (interferon alpha inducible protein 6)
- IL22 (interleukin 22)
- ING4 (inhibitor of growth family member 4)
- ISG20 (interferon stimulated exonuclease gene 20)
- KBTBD11 (kelch repeat and BTB domain containing 11)
- KCNAB1 (potassium voltage-gated channel subfamily A regulatory beta subunit 1)
- KCNK2 (potassium two pore domain channel subfamily K member 2)
- KLHL25 (kelch like family member 25)
- KRT19P2 (keratin 19 pseudogene 2)
- LINC03124 (long independently transcribed non-coding RNA 3124)
- LRP12 (LDL receptor related protein 12)
- MIER2 (MIER family member 2)
- MYO7A (myosin VIIA)
- NDUFB7 (NADH:ubiquinone oxidoreductase subunit B7)
- NNAT (neuronatin)
- NXPE3 (neurexophilin and PC-esterase domain family member 3)
- PCDH17 (protocadherin 17)
- PDE4DIP (phosphodiesterase 4D interacting protein)
- PDIA2 (protein disulfide isomerase family A member 2)
- PHF3 (PHD finger protein 3)
- PKNOX1 (PBX/knotted 1 homeobox 1)
- PLCE1 (phospholipase C epsilon 1)
- PON3 (paraoxonase 3)
- PPFIBP2 (PPFIB scaffold protein 2)
- PRKAA2 (protein kinase AMP-activated catalytic subunit alpha 2)
- PRLR (prolactin receptor)
- PVR (PVR cell adhesion molecule)
- RAB3B (RAB3B, member RAS oncogene family)
- RHOQ (ras homolog family member Q)
- RIMS2 (regulating synaptic membrane exocytosis 2)
- RNF24 (ring finger protein 24)
- SAMSN1 (SAM domain, SH3 domain and nuclear localization signals 1)
- SDHB (succinate dehydrogenase complex iron sulfur subunit B)
- SERPINB8 (serpin family B member 8)
- SIRT5 (sirtuin 5)
- SLC30A3 (solute carrier family 30 member 3)
- SOCS3 (suppressor of cytokine signaling 3)
- SSX3 (SSX family member 3)
- STS (steroid sulfatase)
- TAFAZZIN (tafazzin, phospholipid-lysophospholipid transacylase)
- TLR2 (toll like receptor 2)
- TM4SF4 (transmembrane 4 L six family member 4)
- TNFRSF25 (TNF receptor superfamily member 25)
- TRIM2 (tripartite motif containing 2)
- TSPAN1 (tetraspanin 1)
- TYRP1 (tyrosinase related protein 1)
- VPS13B (vacuolar protein sorting 13 homolog B)
- YY2 (YY2 transcription factor)
- ZNF134 (zinc finger protein 134)
- ZNF3 (zinc finger protein 3)
- ZNF358 (zinc finger protein 358)
- ZNF589 (zinc finger protein 589)

Decreased expression (97):
C1orf105, HS3ST3A1, NFKBIL1, LAMP3, TNS2, LRCH1, PRSS53, POM121, LIME1, ABCA7, PODXL2, ADGRE5, ABL2, SOX3, NUDT18, CDC42EP1, ZNF442, COPG2IT1, SLC12A8, ATP10D, CLUHP3, RFPL3, SLC9A1, PDE6B, GUCY1B2,
HTR1E, FGD1, PITPNM1, CYP2B7P, AGO1, H2AC14, TRPV6, ZNF250, TAB1, RNPEPL1, INO80D, BTF3P12, CIC, FHIT, FGF23, RHPN1-AS1, ZNF606, LOC100286895, FLCN, SLC2A11, LRP5L, SGCG, IRF1, FAM53B, SLC7A9,
LOC390998, BAHCC1, SLCO2A1, GPATCH3, ITGA3, RNF125, GAMT, SAMD9, GNG4, KDM8, TMEM62, ENTREP1, GRB7, KIAA0894, HERC3, SEMA4D, IL2, TAOK1, ZNF282, MAB21L4, ONECUT2, LY6G6C, RASAL1, DYRK3, ELOA2,
SCUBE2, VPS9D1, KRT15, ZFHX2, PLPPR1, RNF126P1, KCNIP1, B3GNT4, KLRG1, DNMT3A, GMPR, OPRPN, DOK5, CYP26A1, WDR62, ZNF304, CA5BP1, DSCAM, LOXL3, ADAP2, MUC3A, UPK2
